Organism: Mus musculus
Source: Enrichr library RNAseq Automatic GEO Signatures Mouse
Set type: genes differentially expressed between conditions of a GEO RNA-seq study

Up-regulated or higher (250):
1600014C10Rik, Acad8, Adam12, Adamts4, Adcy3, Adh7, Adss1, Afmid, Agt, Ak1, Aldh1a3, Ampd3, Angpt4, Angptl2, Ankle1, Anxa11, Aox1, Apod, Arhgap4, Asah2, Asic1, Ass1, Astl, Atp10b, B3galt5,
Bcan, Bcap29, Bccip, Blvrb, Bmp1, Bscl2, Btbd19, Btg2, Ca6, Cabp7, Casq2, Cav2, Ccdc9b, Ccl5, Ccnd1, Ccnd2, Ccng1, Cd68, Cd81, Cdkn1a, Ces2e, Chadl, Chst11, Ckb, Col11a2,
Col16a1, Col5a3, Col9a2, Cox14, Cox17, Cox7b, Cox7c, Cpt1c, Crlf1, Crtap, Ctsd, Ctsh, Ddias, Ddit4l, Dennd2c, Des, Dgki, Dipk1b, Dmpk, Dok7, Dusp6, Dynlt3, Dyrk3, Ecm1, Eeig1,
Eif4a2, Enc1, Endod1, Eno3, Ephx1, Esd, Etv1, Etv5, Eva1c, F3, Faah, Fat1, Fgf18, Fgfrl1, Fth1, G6pdx, Gbe1, Gclc, Gclm, Ggcx, Gja1, Gm10293, Gm13341, Gm20683, Gm28035,
Gm28661, Gm29216, Gm4204, Gm6311, Gpc6, Gpd1, Gsta3, Gstm1, Gusb, Gsr, H2ac25, H2bc4, H6pd, Hacd4, Hbegf, Hdc, Hexa, Hk1, Hmga2, Hoxb6, Hsd11b1, Id1, Igf1r, Igf2r, Igfbp4,
Il33, Inka2, Ipo13, Irak2, Itgav, Mpp1, Klhl26, Laptm4b, Lfng, Lif, Lims2, Lipa, Lrrc24, Lrrc51, Lrrc75b, Ltbp3, Ltbp4, Maoa, Matn2, Mdm2, Megf10, Mest, Mfge8, Mmgt2, Mmp15,
Mgat1, mt-Cytb, mt-Nd4, mt-Nd4l, mt-Nd6, Mthfsd, Mxra8, Mylk, NAT6, Ndor1, Nek3, Nes, Npr2, Nptx1, Nqo1, Nrros, Oc90, Or2q2-ps1, Ost4, P2rx5, Parp3, Pcdh12, Pcdhga8, Pde10a, Pdgfa,
Pdrg1, Pgap6, Ggt1, Pgpep1, Pidd1, Plxnb3, Pmepa1, Poln, Pomk, Pon3, Prdx1, Prkaa2, Pros1, Psd2, Psrc1, Ptchd1, Ptges3l, Pus7, Pmp22, Rdh5, Rida, Rnf169, Scmh1, Sdc1, Sdc3,
Sec11c, Sema4a, Sema4f, Six4, Slc10a3, Slc19a2, Slc25a34, Slc29a1, Slc2a9, Slc40a1, Slc66a3, Slc67a1, Slc6a8, Slc7a11, Slco3a1, Spaar, Sppl2a, Spry2, Spry4, Srxn1, Sulf2, Taldo1, Tcirg1, Polk, Tfpi,
Timm8b, Tinagl1, Tm4sf1, Tmc6, Tmem150a, Tmem59, Tmem59l, Tnnt2, Tor4a, Trf, Trim11, Trim16, Trnp1, Trp53inp1, Ttc39a, Ttc39b, Ttll3, Twsg1, Txn1, Txnrd1, Vamp5, Zcchc24, Zfas1, Zfhx3, Zfp692

Down-regulated or lower (250):
4930503L19Rik Aacs Aars1 Abcb6 Acly Adam19 Aldh18a1 Aldh9a1 Alg14 Alg9 Anapc5 Ankrd50 Anp32a Anxa6 Arhgef2 Arid1b Asns Atf4 Atf5 Atg4a Atp2b4 Baiap2l1 Bcat1 Brca2 Brs3
Cand2 Cars1 Casp2 Cblb Ccdc186 Ccna2 Cdc5l Cdkn3 Celf2 Cep162 Cep78 Chac1 Clcn6 Crmp1 Cth Cubn Cuedc2 Cyp51 Cyth3 Dcbld1 Dcdc2a Dcp1b Dcun1d4 Ddx59 Dhcr24
Dhrs2 Dlx6 Dnmt3b Dock10 Dusp22 Dzip3 Ehhadh Eif2s2 Eif4ebp1 Eif4ebp2 Epas1 Epb41 Erbin Ets1 Evl Exoc7 Fads1 Fads2 Fam241a Fdft1 Fdps Fer Fermt2 Flot1 Fmo1
Fndc3c1 Foxo4 Fscn1 Gale Gars1 Gba2 Gk5 Glipr2 Gm11847 Gm13237 Gm14176 Gm21596 Gm3470 Gm973 Golph3l Gpt2 Gtf2e2 H1f0 Hacl1 Haus7 Hax1 Helb Herpud1 Hmgcr Hmgcs1
Hmgn5 Hsp90b1 Hspa2 Hvcn1 Iah1 Iars1 Icosl Idh1 Idh2 Idi1-ps1 Ier3 Ift172 Itgb4 Jdp2 Jmy Kank4 Kat5 Kif15 Kif21b Kyat3 Ldlr Limd2 Lin54 Lmo4 Lss
Luzp4 Maco1 Maged1 Maml1 Manf Mars1 Mbtd1 Mcph1 Mcrip1 Mdc1 Mettl9 Mnt Mrnip Mtbp Mthfd2 Mtif2 Mtmr14 Mtmr4 Mvd Mvk Myadm N4bp2 Nars1 Nasp Nckap5l
Ndrg1 Necap2 Nectin2 Nfyc Nsdhl Nt5dc2 Pck2 Pde4dip Pdgfra Phactr2 Phc1 Phf10 Phf20 Phgdh Pitpnb Plcg1 Plcxd2 Pmvk Pnpla8 Prdm16 Prkd3 Prkx Proser1 Prxl2c Psat1
Psma1 Psmd1 Psph Ptges3-ps Lars1 Pttg1 Ramp2 Rbbp8 Rln1 Rnf144a Rtkn2 Sars1 Saxo6 Sbf2 Sc5d Sectm1a Septin11 Serp1 Sestd1 Shmt2 Slc1a4 Slc25a1 Slc35b1 Slc38a2 Slc38a7
Slc7a1 Smc4 Acat2 Sox5 Spats2 Spcs2 Sppl3 Spty2d1 Srbd1 Srd5a1 Srebf1 Srebf2 Stard3 Sub1 Sytl2 Taf15 Taf7 Tars1 Tcf7l1 Tead2 Tet3 Tg Timeless Tmem41b Tmem97
Trib3 Trip10 Ttyh3 Tuba1a Txndc11 Uap1 Ubald2 Uchl1 Uso1 Usp11 Usp6nl Utp14b Vash2 Vldlr Blm Wdr62 Xbp1 Xlr3c Xpot Yars1 Yeats4 Zfp773 Zfp821 Zfp9 Zranb3

Gene set: Sulforaphane 5-Aza-2 Deoxycytidine Melanoma GSE127252 2
Study: GSE127252
